Organism: Mus musculus (genes given as human orthologs)
Source: Harmonizome dataset GEO Signatures of Differentially Expressed Genes for Gene Perturbations
Set type: gene perturbation
Association: gene-gene associations by differential expression of gene A following perturbation of gene B
Measurement: gene expression by microarray

Increased expression (194):
FLOT1, TCEAL1, GJD2, PCDHB15, MRPS27, DNAJB11, HECTD4, ORC4, ANKRD61, NRG3, YIPF5, EFS, THSD1, SON, UNC45B, NDUFS4, GLS2, CLRN1, POLE3, SERPINA6, RPL6, ENHO, TSPAN14, ERN2, KAT2A,
NOP16, DQX1, CHST15, ELF1, ISG20L2, CCDC51, ERGIC2, GEMIN6, GLDC, TLR1, GSTO2, NAA15, ARHGAP45, HTR2B, STRIP1, GJA8, GCHFR, SLC71A2, SNX13, HES1, PUS10, E2F5, RBM15B, TECR, MLC1,
GET4, DCAF8, GALE, TUBB2A, CDCA4, TTC21A, GMIP, LIM2, UTS2R, NTN5, CXCR4, TNFAIP6, CREBBP, ELMOD1, MKI67, STX1A, FLJ22184, CMTR2, WNK2, FAM168A, TFB2M, ZSCAN26, UFC1, RSPO3, CLCF1,
HNRNPK, HECTD1, GTF3C3, DAG1, MTG1, RRAD, APCS, TUBGCP6, UBE2F, OGDH, TCF20, RFC3, RCVRN, CPNE6, FCGR1A, OTP, COMMD3-BMI1, API5, NTF3, ZNF358, ZNF511, PYGL, KIF22, ZNF318, WEE1,
EGFLAM, SP5, ERCC6L2, ITGAE, RGS8, IREB2, TLK1, TMEM108, SOAT1, BMS1, FAH, GMPPB, GP1BB, MMP2, PHYHIP, SLC16A6, RNF166, SLC1A7, IGHMBP2, SRPK2, RUFY1, KCNIP3, ZNF503, EFHD1, NKX3-2,
AMER3, BCL6B, NR0B1, CXCR2, NAT2, TBKBP1, AEBP2, MRPL15, PDZK1, IFT74, BRSK1, FBXL16, IGDCC4, MAGEB16, RYBP, NHLRC3, P4HA3, MAGOH, HDGFL3, SRP19, BARX1, TRIM13, NUP35, DDX39B, KRT78,
RIPK4, WNK4, INSL6, NR1H2, ARPC5L, CCL13, NMBR, WDR46, ARC, STAT4, NIN, PLCE1, ITPRIP, HSPB8, NEFL, FTCD, ENTPD8, HSD3B2, SLC26A6, CSF1R, FSCN1, CDK5R2, HTR1F, CBX3, RBM42,
DCPS, RBBP5, ANKRD42, SLC6A12, LRFN2, BRINP2, GHSR, GABRB2, TNFAIP1, TMEM234, TMEM198, MMP20, SLC6A13, DTD1, ANKRD24, SALL3, GCA, NSMAF, TMCC2

Decreased expression (278):
PIK3C2A PCDHB5 FMC1 KRT27 TMEM54 REXO1 TEX15 PEG3 RAD51AP1 DYNLT2B F5 ZNF879 CERK MACC1 ACOD1 REG3G STOML1 SENP8 AKR1B10 SH3BP1 YWHAQ DCLK3 BBC3 UPF1 LECT2
FOXJ1 TRIM47 COX5A SF3A1 KAZN RNF148 KLHDC8B CCL17 ZBTB39 SCG5 POLR2I NHERF1 VPS8 MYD88 NUP210 HNRNPAB FAM171A1 CRISP1 SAYSD1 CALB2 ZNF251 OLFM4 TMEM278 MYLIP HAS3
CD163 SDHD FFAR4 SYT12 F9 NOCT CD70 HMBOX1 RAVER1 ZNF583 TP53BP2 SLC4A10 NEUROD6 CTCF INSRR GDA UNCX CD83 PLEK ZZEF1 BCL2L15 CLCN5 PLPP3 SFPQ WFIKKN1
IRF2 IGSF11 LPIN3 ATP2B4 PLA2R1 RHBDF1 ASTN1 C3 FSHB SULT2B1 PPA2 RRP12 FGF22 HSF2 FSTL4 KCNE4 NFYA MAB21L3 GRP ACTR3 CNTN3 MUC15 BMP2 COQ8B SOX14
COX4I2 RHOU EPRS1 ZYG11A FAM114A2 PKN3 PADI2 DDX17 FEZF1 CLDN12 CRISP2 BRK1 TBC1D31 TCAIM ALDH3A2 RNF34 MYOD1 ZBTB7B ME3 SLITRK4 MSH6 KLK8 SHISA2 ARPP19 SMPDL3A
TLCD5 STEAP3 TFEC JTB MNAT1 POLR3H ABLIM3 ESS2 ANKRD31 CYP8B1 TPMT NLRC3 GRM3 RPS27A ELP4 KRTAP4-3 BAK1 ZFHX4 TBX2 PCDHB16 DENND4B GPR37 XYLB ZNF317 HS6ST3
APBA2 ASB14 TAFA5 AZIN2 MYLK3 SLC35H1 DOK5 RPP25L NTS FAM3B FTO TMEM163 SDS HOXA5 DCTN5 BRDT PPM1E COQ5 NGRN PM20D2 GK5 ZNF267 ARTN ZDHHC5 LAX1
GTF2A2 ASB12 CDH18 ELP2 EIF4H DEPDC7 GLRA2 HOXB4 NAALADL2 F13B ZNF189 DNASE2B RHOD VTCN1 ACADL PBX4 SULT1B1 NCK2 GIMAP8 PPP1R3B UBXN6 MDP1 SMNDC1 KLF13 CFHR1
H2AX SMC3 TSPAN15 NTN3 NMUR1 KLK10 LOC285423 GPR68 GRK3 LKAAEAR1 ZNF282 CERKL NAA40 NUDT16L1 SERPINB2 GAS7 MAOB ZMYND15 DEUP1 FPR1 RLN1 EOMES SUPT16H MPC1 SPATA18
SPNS1 SLC35B2 PPIH NR1I3 MIDN MAL2 BEND7 PPM1M TCHHL1 SECISBP2L KRTAP11-1 AFG2A G6PD SHISAL2B CTHRC1 TSLP RPL3 NCOR2 CPA5 AKTIP MYRFL MDM4 TRIM46 EOGT PLXNA2
KLF3 CLPS MZF1 PSME3IP1 SGMS1 KIAA1549 DACH2 DGUOK RAI2 MARCHF4 CHRD LARP6 ADAD1 SWT1 SAT1 NEU2 TMEM14A SCARB2 PPDPF RAB11A RPS12 MAPK3 PRRX2 RIPK3 ADGRB1
SLC48A1 KRT222 YBEY

Gene list: CTCF_DEPLETION_GDS3294_97_mouse_germinal vesicle (GV) oocytes
Study: GDS3294
Link: http://www.ncbi.nlm.nih.gov/geo/query/acc.cgi?acc=GDS3294
